Decitabine_NCI-H23
Homo sapiens, Harmonizome dataset Tahoe Therapeutics Tahoe 100M Perturbation Atlas

Decitabine perturbation in NCI-H23 cell line (Tahoe Therapeutics)

Set type: drug perturbation
Association: gene-drug perturbation associations by differential expression of gene following drug perturbation
Measurement: gene expression by RNA-seq

Increased expression (100):
- HSP90AB1 (heat shock protein 90 alpha family class B member 1)
- GAPDH (glyceraldehyde-3-phosphate dehydrogenase)
- EEF2 (eukaryotic translation elongation factor 2)
- TPI1 (triosephosphate isomerase 1)
- POLR2A (RNA polymerase II subunit A)
- CSDE1 (cold shock domain containing E1)
- RPL3 (ribosomal protein L3)
- RPS3 (ribosomal protein S3)
- HSP90B1 (heat shock protein 90 beta family member 1)
- TPM3 (tropomyosin 3)
- MYH9 (myosin heavy chain 9)
- PABPC1 (poly(A) binding protein cytoplasmic 1)
- EEF1A1 (eukaryotic translation elongation factor 1 alpha 1)
- RPL37 (ribosomal protein L37)
- SNRNP200 (small nuclear ribonucleoprotein U5 subunit 200)
- HSPA5 (heat shock protein family A (Hsp70) member 5)
- LOC112694756 (uncharaterized LOC112694756)
- UBC (ubiquitin C)
- HNRNPA1 (heterogeneous nuclear ribonucleoprotein A1)
- PRKDC (protein kinase, DNA-activated, catalytic subunit)
- TOP2A (DNA topoisomerase II alpha)
- NPM1 (nucleophosmin 1)
- DYNC1H1 (dynein cytoplasmic 1 heavy chain 1)
- PLEC (plectin)
- UBR4 (ubiquitin protein ligase E3 component n-recognin 4)
- EIF4A1 (eukaryotic translation initiation factor 4A1)
- KRT18 (keratin 18)
- FLNA (filamin A)
- SET (SET nuclear proto-oncogene)
- CAMTA1 (calmodulin binding transcription activator 1)
- PPIA (peptidylprolyl isomerase A)
- RPL32 (ribosomal protein L32)
- COPA (coat protein complex I subunit alpha)
- NCAPD2 (non-SMC condensin I complex subunit D2)
- PKM (pyruvate kinase M1/2)
- NCKAP1 (NCK associated protein 1)
- ENO1 (enolase 1)
- PDIA4 (protein disulfide isomerase family A member 4)
- RPS12 (ribosomal protein S12)
- RPL4 (ribosomal protein L4)
- EEF1G (eukaryotic translation elongation factor 1 gamma)
- RPS18 (ribosomal protein S18)
- SRRM2 (serine/arginine repetitive matrix 2)
- MKI67 (marker of proliferation Ki-67)
- HSPA8 (heat shock protein family A (Hsp70) member 8)
- RHOA (ras homolog family member A)
- RPS4X (ribosomal protein S4 X-linked)
- CCT7 (chaperonin containing TCP1 subunit 7)
- FKBP4 (FKBP prolyl isomerase 4)
- HOOK2 (hook microtubule tethering protein 2)
- SPTBN1 (spectrin beta, non-erythrocytic 1)
- UBE2H (ubiquitin conjugating enzyme E2 H)
- RPL5 (ribosomal protein L5)
- HDGF (heparin binding growth factor)
- PGK1 (phosphoglycerate kinase 1)
- LDHB (lactate dehydrogenase B)
- LDHA (lactate dehydrogenase A)
- H1-10 (H1.10 linker histone)
- RPL23 (ribosomal protein L23)
- TPX2 (TPX2 microtubule nucleation factor)
- HSPA9 (heat shock protein family A (Hsp70) member 9)
- NACA (nascent polypeptide associated complex subunit alpha)
- TPM2 (tropomyosin 2)
- H1-0 (H1.0 linker histone)
- CALR (calreticulin)
- PRPF8 (pre-mRNA processing factor 8)
- IQGAP3 (IQ motif containing GTPase activating protein 3)
- PCBP2 (poly(rC) binding protein 2)
- SLC25A3 (solute carrier family 25 member 3)
- AHNAK (AHNAK nucleoprotein)
- OGT (O-linked N-acetylglucosamine (GlcNAc) transferase)
- ZFC3H1 (zinc finger C3H1-type containing)
- BRD2 (bromodomain containing 2)
- RPS11 (ribosomal protein S11)
- ADAR (adenosine deaminase RNA specific)
- RACK1 (receptor for activated C kinase 1)
- SUPT6H (SPT6 homolog, histone chaperone and transcription elongation factor)
- MSH6 (mutS homolog 6)
- GPX4 (glutathione peroxidase 4)
- BAZ2A (bromodomain adjacent to zinc finger domain 2A)
- CHD4 (chromodomain helicase DNA binding protein 4)
- PHIP (PHIP subunit of CUL4-Ring ligase complex)
- PDIA6 (protein disulfide isomerase family A member 6)
- STMN1 (stathmin 1)
- RLIM (ring finger protein, LIM domain interacting)
- ACIN1 (apoptotic chromatin condensation inducer 1)
- HDLBP (high density lipoprotein binding protein)
- HNRNPH3 (heterogeneous nuclear ribonucleoprotein H3)
- KDM3A (lysine demethylase 3A)
- CLTC (clathrin heavy chain)
- RPL8 (ribosomal protein L8)
- EIF4H (eukaryotic translation initiation factor 4H)
- NCAPG2 (non-SMC condensin II complex subunit G2)
- HNRNPA2B1 (heterogeneous nuclear ribonucleoprotein A2/B1)
- H1-4 (H1.4 linker histone, cluster member)
- PER1 (period circadian regulator 1)
- RPLP2 (ribosomal protein lateral stalk subunit P2)
- TLN1 (talin 1)
- HNRNPA3 (heterogeneous nuclear ribonucleoprotein A3)
- RPL18 (ribosomal protein L18)

Decreased expression (100):
- AKAP12 (A-kinase anchoring protein 12)
- THSD4 (thrombospondin type 1 domain containing 4)
- ITPR2 (inositol 1,4,5-trisphosphate receptor type 2)
- TFPI2 (tissue factor pathway inhibitor 2)
- OSMR (oncostatin M receptor)
- GRAMD1B (GRAM domain containing 1B)
- IMMP2L (inner mitochondrial membrane peptidase subunit 2)
- TAS2R14 (taste 2 receptor member 14)
- TANC2 (tetratricopeptide repeat, ankyrin repeat and coiled-coil containing 2)
- MTHFD1L (methylenetetrahydrofolate dehydrogenase (NADP+ dependent) 1 like)
- YBX3 (Y-box binding protein 3)
- EIF4G3 (eukaryotic translation initiation factor 4 gamma 3)
- RIMS2 (regulating synaptic membrane exocytosis 2)
- ZBTB20 (zinc finger and BTB domain containing 20)
- VIM (vimentin)
- CSGALNACT1 (chondroitin sulfate N-acetylgalactosaminyltransferase 1)
- HMGA2 (high mobility group AT-hook 2)
- HERC4 (HECT and RLD domain containing E3 ubiquitin protein ligase 4)
- EXOC4 (exocyst complex component 4)
- IFI6 (interferon alpha inducible protein 6)
- PDE4D (phosphodiesterase 4D)
- STAT1 (signal transducer and activator of transcription 1)
- PARP14 (poly(ADP-ribose) polymerase family member 14)
- NCOA7 (nuclear receptor coactivator 7)
- EXT1 (exostosin glycosyltransferase 1)
- DNAH14 (dynein axonemal heavy chain 14)
- PHLDB2 (pleckstrin homology like domain family B member 2)
- RPL35A (ribosomal protein L35a)
- DOCK5 (dedicator of cytokinesis 5)
- HLA-B (major histocompatibility complex, class I, B)
- AFF3 (ALF transcription elongation factor 3)
- NF1 (neurofibromin 1)
- PNPT1 (polyribonucleotide nucleotidyltransferase 1)
- SMURF2 (SMAD specific E3 ubiquitin protein ligase 2)
- TFPI (tissue factor pathway inhibitor)
- FBXO11 (F-box protein 11)
- GNB1 (G protein subunit beta 1)
- ASH1L (ASH1 like histone lysine methyltransferase)
- EIF2AK2 (eukaryotic translation initiation factor 2 alpha kinase 2)
- NFE2L2 (NFE2 like bZIP transcription factor 2)
- PRH1 (proline rich protein HaeIII subfamily 1)
- ACTG1 (actin gamma 1)
- AGAP1 (ArfGAP with GTPase domain, ankyrin repeat and PH domain 1)
- NABP1 (nucleic acid binding protein 1)
- STC1 (stanniocalcin 1)
- IGF1R (insulin like growth factor 1 receptor)
- WNT2B (Wnt family member 2B)
- NIPBL (NIPBL cohesin loading factor)
- PDE10A (phosphodiesterase 10A)
- SEMA3C (semaphorin 3C)
- PHF14 (PHD finger protein 14)
- IFIH1 (interferon induced with helicase C domain 1)
- ATG7 (autophagy related 7)
- EGFR (epidermal growth factor receptor)
- PMP22 (peripheral myelin protein 22)
- SCD (stearoyl-CoA desaturase)
- ASAP1 (ArfGAP with SH3 domain, ankyrin repeat and PH domain 1)
- PLSCR1 (phospholipid scramblase 1)
- IER3 (immediate early response 3)
- BPTF (bromodomain PHD finger transcription factor)
- ARB2A (ARB2 cotranscriptional regulator A)
- KCNMA1 (potassium calcium-activated channel subfamily M alpha 1)
- ZNF638 (zinc finger protein 638)
- ZSWIM6 (zinc finger SWIM-type containing 6)
- ZFAND3 (zinc finger AN1-type containing 3)
- FMNL2 (formin like 2)
- SUPT3H (SPT3 homolog, SAGA and STAGA complex component)
- ITGA2 (integrin subunit alpha 2)
- HELZ2 (helicase with zinc finger 2)
- VCL (vinculin)
- PDLIM5 (PDZ and LIM domain 5)
- INTS6 (integrator complex subunit 6)
- LOC102724023 (glutamine amidotransferase class 1 domain containing 3B)
- MBD5 (methyl-CpG binding domain protein 5)
- MCL1 (MCL1 apoptosis regulator, BCL2 family member)
- SPIDR (scaffold protein involved in DNA repair)
- EGR1 (early growth response 1)
- KTN1 (kinectin 1)
- PATJ (PATJ crumbs cell polarity complex component)
- CLIP1 (CAP-Gly domain containing linker protein 1)
- CLDN1 (claudin 1)
- JMJD1C (jumonji domain containing 1C)
- ATRX (ATRX chromatin remodeler)
- ERC1 (ELKS/RAB6-interacting/CAST family member 1)
- SRGAP1 (SLIT-ROBO Rho GTPase activating protein 1)
- DIAPH2 (diaphanous related formin 2)
- CMSS1 (cms1 ribosomal small subunit homolog)
- ELL2 (elongation factor for RNA polymerase II 2)
- CAVIN1 (caveolae associated protein 1)
- CDK13 (cyclin dependent kinase 13)
- R3HDM2 (R3H domain containing 2)
- RIGI (RNA sensor RIG-I)
- RAB7A (RAB7A, member RAS oncogene family)
- TRIM56 (tripartite motif containing 56)
- FAF1 (Fas associated factor 1)
- AEBP2 (AE binding protein 2)
- GPHN (gephyrin)
- ZNF207 (zinc finger protein 207)
- RABGAP1L (RAB GTPase activating protein 1 like)
- ZNF644 (zinc finger protein 644)
